Organism: Rattus norvegicus
Source: Enrichr library TG GATES 2020
Set type: genes differentially expressed in rat or human cells and tissues after a compound
Resource: https://toxico.nibiohn.go.jp/english/

Genes (322):
Dnajb9 Rad51b Mgll Pcnx4 Tnrc6b Fam193a Sv2b Nip7 Prdm10 Ttc9c Sall1 Mblac1 Cped1 LOC102546784 Eea1 Zfp318 Dennd2d Zscan5b Krt18 Reln Tead1 Cldn25 Son LOC102555400 Terf2ip
Zxdb Rin2 Cks1b Hmgn2 Smad7 Gpd2 Slc25a15 Trim47 Pycr2 Bcar1 Mia3 Xiap Atp2a2 Igfbp1 Smarca2 Prrc2c Cyp26b1 Parp16 Sptbn1 Rnf144a Nfat5 Eif3a Rbm5 Ap1s3 Lmo7
Tardbp Itsn2 LOC100909928 Igsf10 Col1a2 Mycbp2 Tbl1xr1 Bbs4 Gch1 C17h7orf25 Dixdc1 Osgin2 Odc1 Atp8a1 Nutf2 Akap8l Srrm2 Zhx2 Deptor Pxdc1 Rhbdf1 Swsap1 Dlc1 Prpf40a Kank1
Lrrfip1 Rps6ka3 Mzt1 Bloc1s6 Hnrnpu Hycc2 Chd9 Hsph1 Zswim8 Ptprd ZFP750 Cinp G0s2 Csgalnact2 Chchd7 Zfhx4 Rnf213 R3hdm2 Tuba4a Itga6 Top1 Pum1 Eola1 Tcf7l2 LOC100912031
Herc1 RGD1559600 Hexd Zfp207 Sesn1 Rb1 Ccnyl1 Slc6a9 Sema6a Pmepa1 Tbc1d8b Luc7l2 Maf1 Nqo1 LOC100912002 Insig2 Helz2 Zfp420 Zfyve27 Usp38 Gale Smarca4 Rtp3 Prox1 Agrn
ZMIZ1OS1 Atrn Mex3c Acot2 Zfp697 Ube2h Fgfr3 Aplp2 Dpm1 Nsd3 Me1 Stab2 Pdk4 Eppk1 Ahnak Col1a1 Jun Bckdk Slc4a4 Tubb4b Lyst Kmt2e Them4 Prpf38b Nceh1
Gpcpd1 Plin2 Sowahc Pkdcc Tet3 Gss Vps13b Bet1l Elovl6 Get1 Zfand2a Fat1 Lpcat3 Cep152 Lrp1 Rgs16 Med21 Tcerg1 Hnrnpa2b1 Tmed3 Pnpla3 Peds1 Pcsk9 Zbtb20 Rad51c
Zbtb8a Ammecr1l Sox6 Cenpl Rcan2 Neu2 Atxn2 Ca3 Ppp2r5e C12h12orf76 Kctd13 Ppp3ca Ptprb Zdhhc23 Ash1l Myorg Tnfrsf12a Ccdc127 Junb Onecut2 Clmb Homer1 Onecut1 Pnn Tp53rkb
Luc7l3 Siva1 Mdfic Hnrnpa3 Ppcs Gck Dcn Nupr1 Xpo1 LOC102546572 Ubr1 Bmp5 Rasal2 Atosa S1pr1 Lin7a Tut7 Ccdc167 Odad4 Zbtb44 Rab20 Parp14 Ier2 Nisch Fabp5
Palmd Igfbp2 Metrnl Ppp3cc Arhgap5 Ptpn21 Thrsp Alpl Crybg2 Mcm10 Gde1 Nipbl Epb41 Pdp2 Ccnl2 Dsg2 Ppp1r3b Per2 Arid4b Arhgef26 Ppp1r15a Tbl1x Acly Slc6a4 Ddx17
Znrf2 Fbn1 Dgkd Acot3 Eprs1 Ppp1r15b Ednra Gadd45b Snx16 Ccdc28a Srxn1 Hdac2 Rbm26 Pdlim2 Sltm Tkfc Ankrd44 Eci1 Nr3c1 Setd5 Tmem177 Ahctf1 Acot4 Pald1 Anapc16
Shank2 Pabpn1 Gpd1l Rasd1 Appl2 LOC100910427 Sertad1 Wdr89 Hsp90ab1 Snx18 Mlxipl Pdp1 Timm22 Snrnp48 Acin1 Ago2 Cdk12 Fam117b Prpf4b Rbm39 Tspo Htatip2 Pdrg1 Stab1 Ddhd2
Cxcl12 Plxna2 Zfhx3 Mgam Nfyb LOC100912093 Fam76a Gadd45a C7h8orf33 Enc1 Per3 Zfpm1 Dtwd1 Ltbp4 Tubb2a Txnl4b LOC100912167 Inhbe Myo18a Slco1b2 Rnf138 Ppp1r10

Gene list: 3hr phenylanthranilic acid
